Organism: Homo sapiens
Source: Enrichr library RNAseq Automatic GEO Signatures Human
Set type: genes differentially expressed between conditions of a GEO RNA-seq study

Up-regulated or higher (250):
NUP153, KIF5C, PAFAH1B2, NUP155, PSKH1, ADIPOR2, CDC14A, GPR37L1, PDE6A, GPR137C, LRRC8B, MAN1A1, EPHA3, KIF20A, SLC39A10, KIF24, ZNF260, SLC39A6, TRIM37, CBX7, STIL, MAP3K1, OXSR1, RP11-111M22.2, ELOVL2,
STMN1, C5, OXTR, NACC2, TBL1XR1, SIPA1L2, VIL1, GFRA1, RPL7P1, KIAA0513, GNAQ, DMBX1, AFG2A, SWAP70, CTDSPL2, RABEP1, THUMPD1, CA2, PER3, SEMA3D, ELK4, ESYT1, LRP12, PHF6, NLK,
IFT74, ZNF141, MASP2, GREB1L, JADE1, ADCY1, RRM2, FZD4, C9orf152, VKORC1L1, ATP11C, GDAP1, EML1, RPA1, ARHGAP19, MTMR12, UBXN2A, RPRD2, NUP43, ELAPOR1, CCNJ, ZNF891, NUCKS1, PPM1E, TLCD3B,
SH3RF1, WNK4, POC1B, TBC1D22B, IQCC, GMEB1, PIK3R1, DPY19L1, CELF3, FAM111B, SCML1, PDZK1, WEE1, NDE1, ACYP1, RP11-27I1.4, EEA1, WDR36, SYTL4, PTGFRN, ZNF850, CNOT11, FIBCD1, METTL16, PMP22,
MID1, RGL4, ESCO2, TMEM64, WDR89, KPNA6, CCDC6, CLASP2, SRGAP2, MYB, FBXO16, DHTKD1, ESR1, LONP2, ZNF587, HNRNPUL1, STXBP4, TEX2, MET, RTF1, MYO1D, UBR7, SMIM13, SACK1B, ANXA6,
CDK5RAP2, HLCS, SNRK, CYBB, PTPRG, ACAD11, ABCB4, NEURL1B, EMSY, ERGIC1, FMNL3, SKIDA1, SPCS2P4, TRPC6, RACGAP1, CBX5, AKAP5, NPNT, ZNF429, AGO2, FBXO4, DLC1, ARHGEF26, ERBIN, CADPS2,
CAV1, PCDH7, ZNF778, RBBP4, RET, NUP62CL, ATP9B, CEP44, CDC42, IL6ST, R3HDM1, SMC2, LRRC46, NECTIN3, PIP4K2B, TCF19, MKI67, NR6A1, KAT6B, TMEM26, SRR, STT3A, STARD7, GDF11, RAB3D,
C6orf62, KCNJ8, PUS7L, CASP2, ZNF765, PRKACA, RHPN2, ZCCHC14, ATXN7, SLC7A2, CWF19L1, MPHOSPH9, ERI1, CRNKL1, MCM8, SORT1, WWP1, DCP2, PIK3CB, PCDH10, PDE8A, BLTP3A, ZNF732, PREX1, SMARCD1,
CENPF, ARNT2, PIK3R4, CRACR2A, CENPI, TMEM170B, NCAM2, LMX1B, AMOTL1, TJP1, SCAI, RAMP3, RBM24, MSR1, HCK, PHF10, NREP, CRIM1, ADORA1, JAG1, CNTLN, C3orf70, LRIG1, RAB30, CGNL1,
HNRNPU, ZDHHC22, ADGRG6, HASPIN, SCD, ADAMTS19, CREB3L1, AMMECR1, PSMB2, SKIL, TTL, RBSN, ZNF724, HIP1, TACC1, SERBP1, CCDC170, TUBE1, POLE3, RASGRF2, DESI2, GLRA3, MTCL2, RBM22, NEBL

Down-regulated or lower (250):
ABCC3, ABCC5, ABCG2, ABRACL, AC007325.4, AC012314.1, AC012314.2, AC012314.3, AC012314.4, AC012314.5, AC012314.6, ACP6, ADA, ADGRF4, AHR, AKR1B10, AKR1C2, ALDH1A3, ALDH3B2, ALDOC, ALOXE3, ANGPTL4, ANKDD1A, ANKRD22, ANKRD35,
AOPEP, AP1S1, ARL4C, ARPC2, ATP5MC3, BAX, BCR, BID, BLCAP, BLVRB, BOLA1, BOLA2, BOLA2B, BST2, C18orf32, CA8, CCND3, CD63, CDH26, CDYL, CEACAM5, CHST11, CLDN4, CLIC1, CLMB,
CLSTN2, COTL1, COX14, COX4I1, COX8A, CREG2, CSTB, CTSE, CTSL, CYB5A, CYP1B1, CYRIB, CYSRT1, DBI, DHRS2, DHRS4L1, DIO2, DLX1, DMKN, DNPH1, DRD1, DYNC1I1, DYRK2, EID2, ELL2,
ELOVL1, EPHA1, EPHA4, ESRRA, ETFB, FAH, FAM174B, FLVCR2, FOSL2, FOXD2, FUOM, FYB1, GABARAPL1, GAD1, GALNT2, GDPD5, GIPC1, GMIP, GOLGA6L10, GPAT3, HIC2, HOXA10, HOXB6, HPDL, HS6ST2,
IER5, IFI30, IL6R, INPP4A, IYD, JPT1, KAT2B, KCNK2, KIAA1191, KIF3C, KRT16, KRT17, KRT7, LACTB, LAMTOR5, LDLRAD3, LGALS3, LGALS3BP, LLNLF-173C4.1, LURAP1L, LXN, LYPD3, LYPLA2, MAL2, MFSD1,
MGST1, MICOS13, MRPL14, MRPL43, MSRB1, MSX2, MYLIP, MYO1E, NDUFA13, NDUFB2, NFE2L3, NFKBIZ, NPR1, NPTX1, NR1H2, NTN4, PABPC4, PADI4, PCBD1, PCDHGA7, PEDS1, PHLDA3, PIAS3, PLPP2, POLD4,
PPARG, PPP1R14B, PPP2R1B, PRKCE, PRKCH, PRR13, PRR15, PTGES, PTPRE, PYGL, PZP2P, RAB15, RAB24, RAB4B, RAB5IF, RAB8B, RALB, RASA3, RFXANK, RNF149, RNF7, ROMO1, RP11-544M22.13, RPL10, RPL13A,
RPL27A, RPL34, RPP25L, RPS10, RPS14, RPS19, RPS21, RPS27L, RPS28, RPS9, S100P, S1PR3, SACK1A, SCCPDH, SCUBE2, SDC2, SERF1B, SERF2, SERPINH1, SHISA5, SLC19A2, SLC29A1, SLC35D1, SLC35D2, SMDT1,
SNX17, SORCS2, SPOCD1, SPOCK1, SPSB2, SQSTM1, SRSF9, ST3GAL1, STBD1, STRA6, STUM, SUSD4, SYNE4, THBD, TIMP4, TKT, TLCD1, TMEM134, TMEM147, TMEM14A, TMEM150C, TMEM165, TMEM238L, TMEM265, TMEM35B,
TMPRSS13, TNFRSF11B, TNFRSF21, TRIL, TRIM16, TRIM16L, TRMT112, TSC1, TSKU, TST, TTC39B, TUFT1, TXN, TXNRD1, UGCG, UGT1A6, UQCR10, UQCR11, UQCRQ, VAMP8, VCF1, YIPF4, ZDHHC9, ZNF207, ZNF593

Set: Aryl Hydrocarbon Eicosanoid Necrosis GSE52036 1
Study: GSE52036
